Organism: Mus musculus
Source: Enrichr library HDSigDB Mouse 2021
Set type: gene signatures collected for Huntington's disease research
Resource: https://www.hdinhd.org/

Genes (53):
- Adora2b (adenosine A2b receptor)
- Akap5 (A kinase anchor protein 5)
- Arhgdib (Rho, GDP dissociation inhibitor beta)
- Arid5a (AT-rich interaction domain 5A)
- Bin2 (bridging integrator 2)
- Cadps2 (Ca2+-dependent activator protein for secretion 2)
- Clic6 (chloride intracellular channel 6)
- Cnn1 (calponin 1)
- Col1a1 (collagen, type I, alpha 1)
- Col24a1 (collagen, type XXIV, alpha 1)
- Col5a2 (collagen, type V, alpha 2)
- Cpvl (carboxypeptidase, vitellogenic-like)
- Ddn (dendrin)
- Dpys (dihydropyrimidinase)
- Egfl6 (EGF-like-domain, multiple 6)
- Epb41l4a (erythrocyte membrane protein band 4.1 like 4a)
- Fibcd1 (fibrinogen C domain containing 1)
- Fndc1 (fibronectin type III domain containing 1)
- Gask1b (golgi associated kinase 1B)
- Htr2a (5-hydroxytryptamine (serotonin) receptor 2A)
- Kl (klotho)
- Klhl14 (kelch-like 14)
- Klhl4 (kelch-like 4)
- Lipc (lipase C, hepatic type)
- Marchf1 (membrane associated ring-CH-type finger 1)
- Mctp2 (multiple C2 domains, transmembrane 2)
- Met (met proto-oncogene, receptor tyrosine kinase)
- Mpped1 (metallophosphoesterase domain containing 1)
- Myo16 (myosin XVI)
- Nexn (nexilin)
- Niban1 (niban apoptosis regulator 1)
- Pcp4l1 (Purkinje cell protein 4-like 1)
- Pi15 (peptidase inhibitor 15)
- Pou3f1 (POU domain, class 3, transcription factor 1)
- Prkcb (protein kinase C, beta)
- Prss12 (serine protease 12 neurotrypsin (motopsin))
- Pttg1 (pituitary tumor-transforming gene 1)
- Rprml (reprimo-like)
- Rufy4 (RUN and FYVE domain containing 4)
- Samd14 (sterile alpha motif domain containing 14)
- Satb2 (special AT-rich sequence binding protein 2)
- Shisa2 (shisa family member 2)
- Ska3 (spindle and kinetochore associated complex subunit 3)
- Sox11 (SRY (sex determining region Y)-box 11)
- Stat4 (signal transducer and activator of transcription 4)
- Synpo2 (synaptopodin 2)
- Thsd4 (thrombospondin, type I, domain containing 4)
- Tk1 (thymidine kinase 1)
- Topaz1 (testis and ovary specific PAZ domain containing 1)
- Tpbg (trophoblast glycoprotein)
- Trim6 (tripartite motif-containing 6)
- Tulp1 (TUB like protein 1)
- Wdr86 (WD repeat domain 86)

Gene set: Markers Of CA1 Field In Hippocampal Formation PMID22996553
Study: PMID:22996553
